KCNMA1 knockdown 96h PC3
Homo sapiens, Enrichr library L1000 Kinase and GPCR Perturbations

Set type: genes differentially expressed after knockdown, knockout, mutation or overexpression of the named gene
Resource: https://clue.io/

Up-regulated or higher (300):
A4GNT, ACR, ADARB2, ADH5, AFTPH, AKAP3, APBA3, ARID5B, ARNT, ASH1L, ATF5, ATOH1, ATP2B2, ATXN2L, ATXN8OS, AVPR1A, BBS9, BMP15, BRAF, BTBD3, BTNL3, BTRC, BZW2, C14ORF56, C1orf159,
CABP5, CACNA1A, CADPS, CARM1, CATSPERB, CBX8, CCKAR, CCT8L2, CD300A, CDC42BPA, CDH9, CDK13, CEACAM21, CELF1, CEP162, CEP250, CERNA1, CHTOP, CLEC4M, CNTN5, COL19A1, COL4A4, COX7C, CRYBA2, CRYGB,
CYLC1, DAB1, DAZL, DCTN2, DEXI, DLG1, DMRT1, DNASE2B, DNPEP, DRC11, DRD1, DYM, EBF2, EFCAB11, EPN3, ERAL1, F2RL2, F2RL3, FAM114A2, FAM222B, FAM224A, FASTKD2, FGF16, FLJ11292, FLJ11710,
FLJ20712, FMO6P, FRMD4B, FRMD8, FZD5, GAD2, GAPDH, GBX1, GCK, GEMIN2, GFM1, GJA9, GM2A, GNPTAB, GPR157, GPR6, GPR85, GRM3, GSDMB, GSTA1, GSTCD, GUCA1B, H1-5, H2AC4, H2BC13,
H2BC14, H2BC3, H3C11, HCG9, HCN4, HES2, HMG20B, HNF4G, HOXA6, HOXC11, HRH3, IL19, IL4R, IQCK, ITGB3, KCNA1, KCNA2, KCNIP2, KCNV2, KDM5A, KDM8, KIAA0040, KIAA0319, KIF13A, KIF16B,
KIR2DL3, KIR2DS1, KIR2DS2, KIR3DL1, KLHL12, KLHL29, KMT2D, KNOP1, KRT35, LAMA1, LARP7, LATS1, LINC00260, LMNA, LOC100130354, LOC730227, MAGEC3, MAGEL2, MAML3, MARK4, MATN1, MAU2, MDM2, MED24, MGAT5,
MIA2, MIER2, MINAR1, MIOS, MMACHC, MSH4, MSR1, MT2A, MTNR1A, MTRF1, MYCNOS, MYO7B, MYOZ3, N4BP1, NDRG2, NDUFA13, NDUFC1, NHEJ1, NLGN4Y, NOS1, NR6A1, NRG2, OCLM, OR10H2, OR12D2,
OR1D2, OR2J2, OR7A17, OR7E24, OSGEP, OTOF, PAX1, PAX3, PAX4, PBRM1, PCDHA2, PCDHA9, PCDHB1, PCDHB8, PCSK6, PDE1B, PDE6A, PDPN, PGLS, PHF20L1, PIK3C2G, PKDREJ, PLA2R1, PMFBP1, PNLIPRP1,
PPIP5K1, PRDM16, PRDM5, PRDM9, PRO2012, PRPH2, PRPS1L1, PSG1, PSG6, PSMB4, PTPRN, PURA, PVT1, RAPGEF3, RARB, RAVER2, RBM5, RHPN1-AS1, RIMS2, RNF122, RNF32, RNF8, RNPS1, RORB, RORC,
RPL12, RPL3, RPS14, RPS2, RUNX1, S1PR5, SAGE1, SCN10A, SCUBE3, SEMG1, SEMG2, SENP2, SIGLEC6, SIN3B, SLC12A3, SLC25A21, SLC25A30, SLC38A7, SLC39A2, SLC39A9, SLC48A1, SLC4A5, SLC5A2, SLC7A8, SLCO1A2,
SMARCD1, SNX13, SPIN2A, STAT2, STRN4, SVEP1, SYCP1, SYN3, TAS2R10, TBL2, TCP10L, TEC, TGM4, TIAM2, TLL2, TMC7, TMEM144, TMEM74B, TMPRSS6, TNKS, TOX4, TP63, TRAK1, TREML2, TRMT44,
TRMT9B, TRPC2, TRPC4AP, TRPV1, TSFM, TULP3, UBFD1, ULBP1, USP48, UTP14C, VENTX, VENTXP1, VPS16, VRK3, VWA5A, VWA8, WASHC5, XIST, YIPF2, YJU2B, ZIM2, ZNF137P, ZNF480, ZNF814, ZNF835

Down-regulated or lower (300):
ABCC9, ACTG1, ADAMTS8, ADRA1D, ALX3, AMELX, AMELY, ANKRD26, AP4S1, APBA2, APOBEC2, ARHGAP28, ARR3, ASB4, ASB7, ASMT, ATXN3L, AZGP1P1, BLZF1, BPNT1, BPY2, BTBD7, C2CD3, CABP2, CACNA1E,
CAPN11, CASR, CBLL1, CCAR2, CCDC40, CCDC85C, CD40LG, CDKL2, CDKN2A-AS1, CDKN2D, CDON, CFAP68, CHRNB3, CHRND, CHRNE, CLDN11, CLK3, CMA1, CNDP2, CNGB3, CRACDL, CROCCP3, CRX, CRYGA, CRYGC,
CSNK1G1, CTAGE11P, CYP2A7P1, CYP2D6, CYSLTR1, DCAKD, DCLK2, DDX19A, DDX27, DHPS, DKFZP434A062, DMC1, DZIP3, ELAC1, ELOA2, ENOPH1, ENTPD2, ENTREP2, ESRRB, FAM13C, FAM182A, FAM215A, FBXO24, FBXW10B, FGF22,
FLJ21369, FLT3LG, FOXD2, FOXE3, FRMD1, FRS3, GABRG3, GARNL3, GDF2, GHSR, GJB4, GLI2, GLRA1, GNAT1, GNB3, GNRHR, GP5, GPR107, GPR37L1, GPR50, GPS2, GRIK4, GRIP1, GRK1, GRM1,
GRM2, GSC2, GSTT4, H2AC15, HAND2, HCRTR1, HEYL, HLA-DOA, HLA-DRB4, HMGB1, HNF1A, HNRNPA3P1, HOXA3, HRH4, HTR4, HTR7P1, HUWE1, HYAL4, IBA57, IFNA4, IFNA5, IGHMBP2, IL17A, IL2, IL3,
INVS, ITGAM, ITGB1, KCNAB3, KCNC2, KCNC4, KCNH6, KCNJ5, KIAA0408, KIF25-AS1, KLF15, KLK15, KPLCE, KPNA5, KRTAP9-9, LAMB4, LCAT, LCN1, LILRA1, LILRA5, LINC00588, LLPH, LMAN1L, LOC100131298, LOC1720,
LOC729799, LPAR4, LY9, LZTS1, MAFK, MCF2, MIR622, MKRN7P, MSH3, MTHFS, MTMR7, MTMR8, MUSK, MYEF2, NAAA, NACA4P, NEU2, NEUROG1, NEUROG2, NHERF2, NIN, NKX2-8, NKX6-1, NME8, NOVA2,
NPAS1, NPPC, NPY2R, NPY6RP, NR2C1, NRDE2, NSDHL, NYX, OPN1SW, OPRD1, OPRM1, OR10C1, OR2F2, OR3A1, OR7C1, OR7E87P, OSM, P2RX2, P2RY10, PADI4, PCIF1, PDE11A, PDE12, PDZD7, PHAF1,
PKD1, POFUT2, POU3F3, POU4F3, PPIAL4A, PPM1G, PRKN, PSORS1C1, PSTPIP1, PTTG2, PYGO1, QTGAL, RAB9BP1, RAI1, REST, RETN, RGP1, RIN3, RPGRIP1, RPL6, RPL7, RPS20, RPS25, RPS3A, RPS6,
RPS7, RRP1B, RS1, RSPH6A, RTEL1, RUNX2, RXFP3, SBNO1, SCAND2P, SCCPDH, SCN8A, SCNN1G, SEC14L4, SF3A1, SLC25A42, SLC6A7, SMC1A, SMG7-AS1, SNAI1, SNAPC5, SNHG20, SPTB, SRPK3, SSTR5, ST7L,
STAMBPL1, SUMO1, TACR1, TAS2R16, TAS2R9, TBL1Y, TCP10L3, TDRKH, TECTA, TEX28, TLX1, TMSB10, TNP2, TP53I11, TPD52L2, TRBV10-2, TRIM10, TRIM46, TRMT61A, TRPC3, TRPC5, TRPC7, TSPY1, TTTY2, TUB,
TXNRD2, UBASH3A, UBB, UBTD1, UCN, UCP3, USP49, VCPIP1, VHL, WNT8B, XRCC6, ZFR2, ZIC4, ZNF132, ZNF208, ZNF335, ZNF407, ZNF442, ZNF549, ZNF639, ZNF749, ZNF771, ZNF778, ZNF79, ZSCAN2
